Organism: Homo sapiens
Source: Harmonizome dataset CM4AI KOLF21J CRISPRi Gene Perturbation Atlas
Set type: gene perturbation
Association: gene-gene perturbation associations by differential expression of gene A following perturbation of gene B
Measurement: gene expression by RNA-seq

Increased expression (230):
CHST5, CCN3, RPA4, CELF6, CDH10, CEACAM16, CACNG1, HORMAD1, FCMR, TBX10, DEFB134, ANXA8, SPMIP10, ENPP6, PRSS21, NDRG1, FER1L6, TNFRSF13B, NLRP14, TIGD6, GSTT2, PNMA5, RASSF10, PAX7, BMP8B,
MAS1, HGD, DGAT2L6, USP26, DUXB, GPR52, MS4A4E, FETUB, MYOM2, LGI1, DLL4, NPIPA8, MUC20, CAPS, RASSF6, TSHZ1, NMUR1, KYNU, LOC128125816, RLN3, SUSD2, THRSP, BSX, C3orf22, RPL39,
OR1L8, TNS4, CRH, NMUR2, SPMIP1, HAO2, YIPF7, CXCL13, HTRA4, TMIGD1, MLN, APOBEC3A, TMPRSS7, SEPTIN9, LORICRIN, TBXT, C4orf54, CIMAP1B, LOC124903372, CFAP97D2, CFAP206, ATP5MGL, MPIG6B, TRARG1, C10orf53,
ASIC3, VIT, CCDC15, PTPRC, COX7A1, OR2A25, RAET1L, USH1G, GPR6, MAGEB2, TMEM235, TMEM236, LRRC71, FMR1NB, STARD6, S100G, SPDYC, C1QTNF1, KLRF1, SH3TC1, TMPRSS11F, UPK1B, BAHCC1, DRD5, MAB21L3,
PAGE4, VWA3B, NPHS2, SPATA3, PLET1, HPX, CLRN2, AQP9, SYNE3, EBLN1, GAB4, CLEC7A, OR9Q1, HSPB7, NUPR1, MUC13, CCDC177, STRC, NPY2R, GBX2, CASQ1, ERVV-2, LRRC25, PSG6, BCL2L15,
DMRT1, SCNN1D, RIPPLY2, TBX1, CHRNA1, KLK6, PROK1, IL19, RUFY4, PTGDR, TEX36, MRGPRX3, SLITRK1, FITM1, FUT5, HIGD1C, OR5A1, OR14A16, CYP2W1, CETP, SDSL, PIK3R6, TMPRSS13, NELL1, RNASE1,
EPO, MSMP, POU3F2, LHX6, MMEL1, ADGRF1, IRX1, BOD1, IZUMO3, SYT15B, OR2A5, TSG101, DPY19L2, ATP1A4, KCNQ5, RPL38, ARAP1, LRRC42, ATP5MC1, H2AZ1, VAT1, GPR63, ZCCHC17, RANBP1, LINGO3,
BCAS2, KIN, PLS3, VAPB, TRIM62, ZFYVE27, DDX50, RNF7, MOB1B, NLGN3, GIGYF2, JHY, PDIA6, POGZ, REN, ERCC6L, PRXL2B, LRP5, DAAM2, ULK2, CXCL17, TRIM63, ZNF275, ARVCF, MAGOHB,
ZCCHC2, FAM110A, SULF1, PNLIPRP2, ADCY4, CA1, BARX1, RAD21L1, RASA4B, H1-0, MRM2, RPS3, TAF1D, TEX11, DPF1, SLC2A13, ID3, C1QTNF6, MPHOSPH6, TAB3, TDRD12, ALKAL2, ALOX12B, PTP4A2, MEPCE,
TACO1, NDUFB8, STC2, CASD1, TMEM14A

Decreased expression (107):
- SULT1C4 (sulfotransferase family 1C member 4)
- C19orf44 (chromosome 19 open reading frame 44)
- TAC1 (tachykinin precursor 1)
- INHBA (inhibin subunit beta A)
- CLDN18 (claudin 18)
- KRT222 (keratin 222)
- PKD1L1 (polycystin 1 like 1, transient receptor potential channel interacting)
- NME8 (NME/NM23 family member 8)
- RPS21-DT (RPS21 divergent transcript)
- CHRNA9 (cholinergic receptor nicotinic alpha 9 subunit)
- ZNF311 (zinc finger protein 311)
- CDHR2 (cadherin related family member 2)
- IFT88 (intraflagellar transport 88)
- SLC24A5 (solute carrier family 24 member 5)
- FAM3D (FAM3 metabolism regulating signaling molecule D)
- NPIPB15 (nuclear pore complex interacting protein family member B15)
- COL7A1 (collagen type VII alpha 1 chain)
- ZNF534 (zinc finger protein 534)
- CNTN6 (contactin 6)
- C22orf23 (chromosome 22 open reading frame 23)
- ZNF324B (zinc finger protein 324B)
- RAPSN (receptor associated protein of the synapse)
- CX3CL1 (C-X3-C motif chemokine ligand 1)
- OVCH1 (ovochymase 1)
- HMX2 (H6 family homeobox 2)
- ST8SIA4 (ST8 alpha-N-acetyl-neuraminide alpha-2,8-sialyltransferase 4)
- TMEM184A (transmembrane protein 184A)
- ADAM29 (ADAM metallopeptidase domain 29)
- CIMAP2 (ciliary microtubule associated protein 2)
- FOLR1 (folate receptor alpha)
- CERS3 (ceramide synthase 3)
- SPX (spexin hormone)
- NAT2 (N-acetyltransferase 2)
- NYX (nyctalopin)
- GAP43 (growth associated protein 43)
- SPACDR (sperm acrosome developmental regulator)
- DHH (desert hedgehog signaling molecule)
- C11orf42 (chromosome 11 open reading frame 42)
- NEGR1 (neuronal growth regulator 1)
- NPFFR1 (neuropeptide FF receptor 1)
- RUNX3 (RUNX family transcription factor 3)
- TMEM61 (transmembrane protein 61)
- TMEM179 (transmembrane protein 179)
- CXCR2 (C-X-C motif chemokine receptor 2)
- DOCK1 (dedicator of cytokinesis 1)
- MIER2 (MIER family member 2)
- P2RY12 (purinergic receptor P2Y12)
- ACVR1C (activin A receptor type 1C)
- EPAS1 (endothelial PAS domain protein 1)
- RNF187 (ring finger protein 187)
- IFT46 (intraflagellar transport 46)
- ACAD9 (acyl-CoA dehydrogenase family member 9)
- IL18 (interleukin 18)
- ANKRD16 (ankyrin repeat domain 16)
- SLC25A20 (solute carrier family 25 member 20)
- TP53I11 (tumor protein p53 inducible protein 11)
- CDH3 (cadherin 3)
- LRRC39 (leucine rich repeat containing 39)
- ATP7A (ATPase copper transporting alpha)
- IFT140 (intraflagellar transport 140)
- MTCH2 (mitochondrial carrier 2)
- DOK3 (docking protein 3)
- GPR3 (G protein-coupled receptor 3)
- AKR1D1 (aldo-keto reductase family 1 member D1)
- UPP2 (uridine phosphorylase 2)
- CD7 (CD7 molecule)
- SYT14 (synaptotagmin 14)
- DAPK1 (death associated protein kinase 1)
- TUBG1 (tubulin gamma 1)
- ZNF572 (zinc finger protein 572)
- VAMP2 (vesicle associated membrane protein 2)
- CYB5R3 (cytochrome b5 reductase 3)
- NSDHL (NAD(P) dependent 3-beta-hydroxysteroid dehydrogenase NSDHL)
- UNC13D (unc-13 homolog D)
- ZNF786 (zinc finger protein 786)
- CNST (consortin, connexin sorting protein)
- AIDA (axin interactor, dorsalization associated)
- RINL (Ras and Rab interactor like)
- ADRA2B (adrenoceptor alpha 2B)
- DIO1 (iodothyronine deiodinase 1)
- OARD1 (O-acyl-ADP-ribose deacylase 1)
- PEBP4 (phosphatidylethanolamine binding protein 4)
- HSH2D (hematopoietic SH2 domain containing)
- IRAK4 (interleukin 1 receptor associated kinase 4)
- C1R (complement C1r)
- CDKN1C (cyclin dependent kinase inhibitor 1C)
- SCP2 (sterol carrier protein 2)
- CMTR1 (cap methyltransferase 1)
- KISS1R (KISS1 receptor)
- CERT1 (ceramide transporter 1)
- POFUT1 (protein O-fucosyltransferase 1)
- EHBP1L1 (EH domain binding protein 1 like 1)
- CNTRL (centriolin)
- TOP6BL (TOP6B like initiator of meiotic double strand breaks)
- MAGED2 (MAGE family member D2)
- PRPF6 (pre-mRNA processing factor 6)
- TRAPPC9 (trafficking protein particle complex subunit 9)
- DNLZ (DNL-type zinc finger)
- IPO8 (importin 8)
- OTUD7A (OTU deubiquitinase 7A)
- MRAP2 (melanocortin 2 receptor accessory protein 2)
- DENND1B (DENN domain containing 1B)
- FDXR (ferredoxin reductase)
- MAGEE1 (MAGE family member E1)
- GRSF1 (G-rich RNA sequence binding factor 1)
- OLA1 (Obg like ATPase 1)
- TSPAN33 (tetraspanin 33)

Set: SMARCD3
SWI/SNF related, matrix associated, actin dependent regulator of chromatin, subfamily d, member 3. The protein encoded by this gene is a member of the SWI/SNF family of proteins, whose members display helicase and ATPase activities and which are thought to regulate transcription of certain genes by altering the chromatin structure around those genes. The encoded protein is part of the large ATP-dependent chromatin remodeling complex SNF/SWI and has sequence similarity to the yeast Swp73 protein. Multiple alternatively spliced transcript variants have been found for this gene, but the biological validity of some variants has not been determined. [provided by RefSeq, Jul 2008] (NCBI Entrez Gene Database, 6604)
